# Regulartory Hnrnpl Larp Lncap GSE72842 1

Organism: Homo sapiens
Source: Enrichr library RNAseq Automatic GEO Signatures Human
Set type: genes differentially expressed between conditions of a GEO RNA-seq study

Up-regulated or higher (250):
ABCA12 ABHD4 ABL2 ABTB2 ACACA ACAD8 ACADM ACP3 ADRA2C ALOX12B ALPK2 AMOTL1 ANK3 ANKHD1 ARID3A ARSA ATG16L1 ATG3 ATP10A B4GALNT2 BAK1 BAZ2A BCCIP BCOR BMF
BROX CABIN1 CALR CAMK2B CAMK2N1 CAPZA1 CCNC CD200 CD47 CD59 CDHR2 CDK8 CDKN1A CELSR2 CERK CERS1 CES4A CFAP43 CHD7 CHORDC1 CLEC7A CLMN COL1A1 COL6A1 COL6A2
COLQ CTC-459F4.6 CTSA CYP1A2 CYSLTR1 DCAF8 DCPH1 DCTN1 DDB1 DDIT4 DGKQ DHRS1 DHRS13 DICER1 DLG5 DNAH10OS DNASE2B DRC9 DSE DSG2 DUSP2 DVL2 EFNA5 EIF1B ELMOD2
EME2 EPN2 EPPK1 FAM149B1 FAM157A FASN FBXO2 FCF1 FOXO3 GALNT2 GATA2 GCC2 GCLC GNB1L GNG12 GNS GOLGA1 GPER1 GPR137B GPR180 GRIN3A GRN HARS2 HEMK1 HMGCS2
HSD17B4 HTT HUWE1 ID1 ID2 ID3 IFT172 IGFBP2 IL27RA INTS1 IRX3 JUNB KCND3 KCNN2 KIFC2 KLHL28 KLK2 KLKP1 KMT5A KPNA6 LAPTM4B LDLRAD4 LENG8 LGALS8 LRRC57
LSS MALT1 MAP7D1 MAPK11 MAPK8IP2 MAPT MED22 MKNK2 MME MOV10 MTSS2 MYH14 NCS1 NDRG2 NDRG3 NFKB1 NFRKB NIN NOTCH1 NRBP2 NRP1 NSF NUP54 ODAM OGFOD1
OPLAH OTUD3 OTUD4 PCDHGA10 PDE8A PDXK PGGHG PGRMC2 PHACTR2 PIEZO1 PIK3CD PISD PLA2G2A PLCB3 PLK2 PLPP1 PLXNA2 POLR3G PPP1R12A PRKAR2A PRUNE1 PTCH1 PTPRJ QKI RAB11FIP1
RBL2 REEP1 REG4 RERE RET RHCE RHOB RNF207 RP11-206L10.2 RP11-20I23.1 RP11-343C2.9 RP11-390G14.1 RP11-397G5.2 RP11-566K19.8 RP11-599B13.9 S1PR3 SACK1H SCML2 SDHA SEC24A SEC31B SERINC1 SFT2D1 SHROOM3 SLC12A6
SLC26A1 SLC35A4 SLC39A8 SLC45A2 SLC9A7 SLX4IP SMAD6 SMARCD1 SMCO4 SMN2 SNX2 SOAT1 SRCAP SREBF1 ST3GAL1 STBD1 STEEP1 STX3 SYT4 TGOLN2 THBS1 TLN1 TMEM109 TMEM135 TMEM144
TMEM170A TMEM184C TMEM41B TRIM56 TSPYL4 TXLNA TXNRD2 UBE2B UBE2V2 UBE4B UGT2B10 UNC5B UOX USO1 USP25 USP33 USP54 WBP11 WDTC1 YOD1 ZBTB40 ZCCHC2 ZFP36L2 ZNG1C ZPLD1

Down-regulated or lower (250):
NECTIN1, TNPO1, SLAIN1, MRPL42, AACS, CDS1, KDM1B, EPS8, RBBP4, LRRC49, RHOQ, LGALSL, NDST1, JAG1, ALB, ALDH3B2, OSBPL1A, ADAM7, DPY19L4, TTC6, TNRC6C, SIPA1L1, MCCC2, YES1, ADGRG6,
SORBS2, SSR1, CALM2, ABCC4, LAMA3, ARL5B, SLC45A3, NCOA7, CADM1, NDUFA6, ATOSA, STX17, BPNT2, RBM47, TMEM64, SRGAP2B, ANXA5, HES6, ETV1, ANKRD13A, RNF41, F5, PLCB4, ACAD11, EAF1,
LIFR, MTUS1, TPRG1L, WDR44, LIN7C, EIF4G2, NCBP1, STAU2, DAAM1, MAF, ZNF621, CAB39L, ZNF680, PAIP2B, MAST4, RAB8B, PPME1, PIGN, TMSB4X, THRB, GNPDA1, MAL2, SLC25A18, TSPAN3, TAB3,
HYOU1, ASAH1, VTA1, CSDE1, ADAM9, LRIG1, MIB1, CCDC6, PDCD4, ZNF326, CAPN5, TRIQK, UGT2B15, PALMD, ECI2, UBA2, DAZAP1, UGT2B17, PARK7, GPR161, TTL, GNL3L, HSDL2, CUL7, RTN3,
ABHD2, TMED2, ABAT, YWHAH, NR1D2, RP11-382M14.1, ASS1, MDK, DAZAP2, PSMA5, MPZL3, BCL9, TMEFF2, ATP6V1H, CREB5, PDXDC1, ASPH, GOLM2, DBT, PTPRR, BEX4, COXFA4, DCTPP1, MXI1, CRYBG1,
TNFRSF10D, GFPT1, SLC12A2, ADIPOR2, KIF5B, SERINC3, ROBO1, AAGAB, CSNK2A1, IQCN, ZNF385A, GALNT1, DLG1, PCIF1, TSNAX, G3BP2, CAPZA2, SORD2P, CCNG1, JPT1, OSBPL8, TBCA, MEX3A, NANS, KIAA1191,
ZDHHC9, PDLIM5, ADD3, CALU, SRGAP2C, IGF2BP3, TMEM167B, TUB, RAB23, XRN2, SLC39A10, CEMIP2, TMEM38B, COPZ1, PAG1, SORD, PTPRG, MAN1A1, MID1IP1, HNRNPD, RELN, ZNF117, SLC19A2, IGSF3, RNF38,
EPHA7, RETREG1, MAN2B2, RNF6, CASK, RDH11, TMEM47, MBTPS1, ITGB1, NPLOC4, AIF1L, MMP10, SPTLC1, VPS26A, SCAP, RRP1B, LRRC31, KIF5C, ARHGAP18, PSME3, ATP1B1, SLC39A9, G2E3, SCOC, FBN1,
GLUD1, TCAF1, SH3BGRL, FBXO38, RIPOR2, IGF1, UBA3, MANBA, HOOK1, RNF103, PANK3, HNRNPL, ERGIC1, LDAH, USP32, ACSL3, AFF3, EFR3A, STRN, PCNP, NADK2, HMGB1, BCL6, NBN, ENTREP3,
LPAR3, SLITRK6, VAMP7, AFMID, SMDT1, WDFY1, TWSG1, LETM1, PAIP2, ACSL1, EFNB2, MYO1B, PLGRKT, CCAR1, POLR1F, MOSPD1, SEC14L1, INPP4B, VWF, MAPKAPK2, ELL2, RNF114, GET3, PPM1K, C6orf120

Study: GSE72842
